Set: CPC006 HA1E 24H-pf 750-80.0
Species: Homo sapiens
Database: Enrichr library LINCS L1000 Chem Pert
Set type: genes differentially expressed after treatment with a drug or compound
Resource: https://clue.io/

Up-regulated or higher (50):
- ADGRG1 (adhesion G protein-coupled receptor G1)
- ADH5 (alcohol dehydrogenase 5 (class III), chi polypeptide)
- ALDH3A2 (aldehyde dehydrogenase 3 family member A2)
- ALPG (alkaline phosphatase, germ cell)
- APOE (apolipoprotein E)
- ARHGAP19 (Rho GTPase activating protein 19)
- ARHGDIA (Rho GDP dissociation inhibitor alpha)
- ASRGL1 (asparaginase and isoaspartyl peptidase 1)
- ATXN2L (ataxin 2 like)
- AZGP1 (alpha-2-glycoprotein 1, zinc-binding)
- BHLHE40 (basic helix-loop-helix family member e40)
- CA4 (carbonic anhydrase 4)
- CASC3 (CASC3 exon junction complex subunit)
- CDH3 (cadherin 3)
- CDK13 (cyclin dependent kinase 13)
- CEP76 (centrosomal protein 76)
- CHM (CHM Rab escort protein)
- CHRDL1 (chordin like 1)
- CPD (carboxypeptidase D)
- CRY2 (cryptochrome circadian regulator 2)
- CTF1 (cardiotrophin 1)
- CYP2E1 (cytochrome P450 family 2 subfamily E member 1)
- DDX27 (DEAD-box helicase 27)
- DGAT1 (diacylglycerol O-acyltransferase 1)
- DTL (denticleless E3 ubiquitin protein ligase adapter)
- EDA (ectodysplasin A)
- ERO1A (endoplasmic reticulum oxidoreductase 1 alpha)
- FBLN2 (fibulin 2)
- FBXO11 (F-box protein 11)
- GHR (growth hormone receptor)
- GNB5 (G protein subunit beta 5)
- GNL2 (G protein nucleolar 2)
- HDAC6 (histone deacetylase 6)
- HSPH1 (heat shock protein family H (Hsp110) member 1)
- IGHM (immunoglobulin heavy constant mu)
- IKZF1 (IKAROS family zinc finger 1)
- KIF5C (kinesin family member 5C)
- KLHL26 (kelch like family member 26)
- KRT4 (keratin 4)
- LMAN1 (lectin, mannose binding 1)
- MELK (maternal embryonic leucine zipper kinase)
- MSH6 (mutS homolog 6)
- OGFOD1 (2-oxoglutarate and iron dependent oxygenase domain containing 1)
- PTK2B (protein tyrosine kinase 2 beta)
- PTMA (prothymosin alpha)
- SNCA (synuclein alpha)
- WSB1 (WD repeat and SOCS box containing 1)
- XPNPEP2 (X-prolyl aminopeptidase 2)
- ZNF148 (zinc finger protein 148)
- ZWINT (ZW10 interacting kinetochore protein)

Down-regulated or lower (36):
ABCE1, ADCY2, ADRA1A, AFF3, ALDH18A1, ANKRD2, ARID5B, ATG3, CACNB1, CCDC25, CLDN7, CLEC7A, CLN3, CLOCK, CNOT8, COPS8, DHRS7, DNAJC6, DRAM1, EHMT1, EIF2S2, ERBIN, GYG2, HTT, ODR4,
P4HA2, PMEPA1, PRKAR1B, PTPN1, PTPRJ, REX1BD, SSBP2, SYK, TAFAZZIN, TBC1D31, XBP1
